Gene list: PD 123319
Species: Homo sapiens
Database: Harmonizome dataset DeepCoverMOA Drug Mechanisms of Action
Link: https://pubchem.ncbi.nlm.nih.gov/compound/5311345
Set type: drug perturbation
Association: gene-small molecule associations by differential expression of gene following small molecule perturbation
Measurement: protein expression by mass spectrometry

High expression (100):
TEN1, APLP1, ZSCAN32, NR1D2, PRDM2, KSR2, EPB41L1, SAXO6, TRAF3, KMT2B, NPHP3, CYP4V2, ZNF12, RAD54L, LRFN3, CUX2, B2M, SLF1, DNPH1, TSSC4, MCM9, WDR25, CYBA, PHETA1, CCDC110,
PET117, GALNT11, PPARGC1B, PER1, CNTLN, PHF13, ABCA3, PHLPP2, FANCE, CORO2B, NAA38, XRCC5, SPATA7, BAIAP2, MTHFD2L, FGFR1, CLSTN3, TM2D3, ICOSLG, KIF3B, TNFAIP3, MKNK2, CCDC150, ANKRD39, JAK2,
NRIP1, RWDD1, SLC6A8, RAB8B, PTBP1, CCDC167, ARL4A, ANK2, PEG10, PTMA, SP3, ABRAXAS1, SOX12, ZNF576, ELP5, SPTB, AMZ2, CALU, SLC37A1, PRKRIP1, LIPE, SLC2A4RG, TAF4B, TCEA2, SMTN,
ZFP62, RRAGC, FXN, ENO1, RNF5, ATP13A2, ZNF518A, ZBTB6, CAPZB, SLC6A6, ZNF16, SET, WTIP, TMEM131L, SLC45A1, SMARCD3, SPC24, C6orf141, KAZN, DCAF17, BLOC1S5, CENPL, CORO2A, CXXC5, DCUN1D4

Low expression (100):
ARL14EPL, MYO3A, ADCK5, DNAL4, MYO15B, YPEL5, FTL, LRP12, GPRASP2, ZFPM1, SCG2, FEZ2, TMEM120A, MYO7B, ZMYM6, TSC22D2, SERPINE1, DOCK11, COX10, H2AC18, LRP10, YIF1A, SLC25A14, FOSL1, XIRP1,
SYT17, DUSP4, FKTN, CNTRL, ZNF335, DNAJB9, ABCF1, FGFR1OP2, CDK11A, SNRPC, PRG4, ITGA7, SDHAF4, PLK4, GGT1, MPND, DGAT1, LRRC28, MIEF1, PLEKHJ1, CSGALNACT2, TNK2, TMOD2, CLDN3, TMEM135,
ZNF567, ABHD3, CLGN, ZNF2, DISP2, AGPAT4, ERG28, CES3, NR4A2, FBXL2, MAP2K5, S100A10, UBE2W, S100A11, POLQ, F13A1, SPATA31H1, CMC4, PLEKHA4, CYB5D2, SLC17A5, ZBTB39, MACC1, MNX1, HMGN4,
FDXACB1, NOVA2, CCDC158, COA6, ZNF536, MRPL52, ADIRF, ALPK1, PDRG1, TDG, BEND7, HMOX1, DCLRE1C, TCP11L1, SLC25A21, EPDR1, SH3BP2, PPCDC, CPN1, IGSF8, RELB, LIPT1, HAPLN3, SFXN5, PVR
